MC-1293
Homo sapiens, Harmonizome dataset LINCS L1000 CMAP Chemical Perturbation Consensus Signatures

Set type: small molecule perturbation
Association: gene-small molecule associations by differential expression of gene following small molecule perturbation
Measurement: gene expression by L1000 assay

Increased expression (1):
CAST

Decreased expression (2):
- SPRED2 (sprouty related EVH1 domain containing 2)
- SUV39H1 (SUV39H1 histone lysine methyltransferase)
